Organism: Homo sapiens
Source: Harmonizome dataset LINCS L1000 CMAP CRISPR Knockout Consensus Signatures
Set type: gene perturbation
Association: gene-gene associations by differential expression of gene A following perturbation of gene B
Measurement: gene expression by L1000 assay

Increased expression (250):
CEACAM6, TGFBI, LGALS3BP, RHOBTB3, DNAJA3, SLC6A14, TFF3, TENT5A, CADM1, S100P, DYNLL1, CEACAM5, MTUS1, IFI44L, CTSH, COL15A1, CEBPB, RBMS1, SOX9, DDX42, SEMA3C, SCD5, MAN2A1, SOBP, LGR5,
ITPRID2, GPX2, MX1, CD55, FABP4, MX2, TNFSF10, IGFBP5, DDX21, PTGS2, NIBAN1, HSPA1A, PLCB4, DPP8, ANXA3, TCN1, ADI1, DMD, CRK, KRT23, DKK1, SLC7A11, TRIM22, OXTR, KMT5B,
OAS3, SERPINB5, IKBKE, DOCK9, PHACTR2, ZKSCAN1, ITGA6, IRS1, LEF1, KLK11, RPS6KA3, KANK1, MED13, MET, IRS2, INHBB, AKR1C2, SOX11, EGR1, LYPD1, CUX1, MMP2, DAAM1, IL1RN, STC2,
TNFAIP2, IARS2, ATXN7, AMIGO2, LHFPL2, PTCH1, CEACAM1, ADM, GUSBP3, GABRE, PHIP, C3, OAS1, GAREM1, CNTN1, PIGG, IL6, DNAJB6, YAP1, HNMT, SPRY2, HSPH1, LIF, EGR3, ASAP1,
TRIM44, ZMAT3, IFIT3, AKR1C1, DPYSL3, NR4A2, TESC, COL6A3, BCL6, AKR1C3, XAF1, FILIP1L, TSPAN8, AZGP1, AGR2, MEIS2, MPPED2, SLC75A1, TSC22D1, ITM2A, OPHN1, DUSP4, ZNF281, MGLL, AHCYL1,
TM4SF1, PEG3, TIMP1, IGF1, TLCD3A, AUTS2, ABLIM1, RUFY3, TNS3, HSD17B2, NCOA3, PHLDA1, UBXN7, MCF2L, EMP1, CD93, CLPX, LRP8, FOXF1, GRAMD2B, SH3BP4, ARMCX3, FOSB, S100A12, CXCL5,
MN1, IL6R, GAB2, MTF2, PMP22, ETS2, IFI44, SPATS2L, ISG15, TACC1, UCP2, CCNL2, STIP1, SPTBN1, CST3, ANKRD10, RELB, TLR4, SETD5, BTBD3, CXCL8, OSMR, HOMER1, DST, FNDC3B,
CHD9, GEM, ST6GALNAC5, ARL5A, EPS8, PDGFC, WAC, PGC, KIF3B, STXBP6, ANO1, PLCXD1, SNTB1, SPINK1, ACTN1, PPARG, ACTB, BAG3, HOXD1, CHEK1, CYP4B1, ACSL5, ACSL1, EXOC5, RET,
PDGFD, MSLN, LHFPL6, TLE4, PELI1, FN1, CFTR, DCBLD2, OAS2, HDC, ZNF12, SYNJ2, BAZ2B, EEIG1, EIF2S3, PMAIP1, CD82, ZFAND5, ELAPOR1, DENND4C, ACADVL, KYNU, PAM, COPA, REL,
MID1, ATF3, NR4A1, YTHDC2, SOS1, INPPL1, MSANTD2, SLC19A2, DYNC1LI2, SMURF1, ZNF512B, EGR2, SLC6A6, MYH11, ADIPOQ, DIPK1A, TGFBR3, CYP2B6, KAT6A, ALDH1A3, TRIM29, FMOD, LYZ, SREK1, PCDH17

Decreased expression (250):
BLNK, NVL, NFKBIE, VNN1, WASHC4, KCNJ16, XPO7, DEGS1, DCXR, CCL5, CD9, SLC1A1, NPTX2, DNTT, CD52, SLC6A8, ALDH4A1, GUCY1A1, PCSK1N, NUDT4, BLTP2, SLC3A1, GZMA, MT1F, SPINK2,
EAF2, RLIG1, BPHL, FAM234B, ADIRF, ECI2, GALNT11, RARRES1, PRKACB, GZMK, GNPTAB, CSGALNACT1, FASN, SNX10, F2RL1, S100A7, BPGM, AEBP1, GBA3, CDH16, TENT5C, CRELD2, TXNIP, FKBP11, SRGN,
CEP15, ADD3, FXYD2, ASB13, ITM2C, SLC2A5, ZDHHC14, ADH1B, TMEM176A, NKG7, CXCL12, NELL2, SYNE3, ALDOB, MSMO1, TDO2, CLU, F12, MLF1, CSTA, SERPINB6, TMEM176B, RAB29, PCOLCE2, CDC42,
PRKAR2B, FAR2, SNCA, FRZB, BCR, VCAM1, EVI2A, STK10, KRT14, SLC15A2, CD8A, FGFR3, RBKS, H1-2, SLC38A1, PLGRKT, P3H4, FMO1, NNMT, SPINT2, GAL, CXCL14, C1orf54, PLCG2, IFT27,
NDUFA7, IFNG, LSM2, SERPINI1, TARP, IDI1, TBXA2R, CRYBG1, HMGN4, CAMK2N1, ODC1, ARG2, TMT1A, GZMH, IGLL1, MT1E, GSTM3, TNNT1, NDRG1, PDZK1IP1, GALNT14, ABHD10, ACP5, MAL, EFHD1,
APOBEC3G, GRAMD1C, ALDH8A1, VWA5A, TSPAN1, CES1, CHP1, ACTR6, FGFR4, CLEC11A, YPEL5, CHST12, CIAO3, RARRES2, RB1, INSIG1, AKR7A3, GUK1, FSD1, IL2RG, CDH1, GNG7, ARHGEF9, CA12, PSME1,
NETO2, BBOX1, ANXA6, POLE2, ACAT2, CNIH4, PRR5, FOXC1, SLC2A4RG, SLC25A1, TADA2A, CLMN, SIGIRR, ABCG2, JADE3, MT1G, NFE2L2, MPHOSPH9, GLO1, STEAP1B, CETN2, MZB1, KLRK1, ACD, PAK1IP1,
ARHGAP29, ANO10, PLCL2, CCDC85B, CD320, ADH5, HMGB2, TTLL1, ARL3, PPP1R1A, STK3, RTN1, ACAT1, FECH, NDUFA9, TMEM106C, PLA2G4A, GPX1, S100A8, LAPTM5, PTN, INA, KLRB1, NUSAP1, IFITM2,
DPYD, ICAM2, LCP1, E2F2, PPDPF, PDCD4, DNAJC6, LGALS2, ESM1, NIT2, PDGFRA, FHL1, ECHDC3, GTPBP8, OSBPL8, MAN1A2, CYFIP2, CD38, HGD, GAMT, IMPACT, GNLY, IDH2, RCAN1, SNAP25,
MT1X, UMOD, COXFA4L2, FLOT2, DYNC2H1, RASGRP2, NCKAP1L, LSM6, HSD11B2, HMGCR, CD79B, EHHADH, DNASE1L3, PDZK1, SDC1, TTC38, DPYS, CRYL1, GPX3, RASGRP1, ATP11B, SNX6, LPIN1, THY1, THBS2

Gene list: GPD1
glycerol-3-phosphate dehydrogenase 1 (soluble). This gene encodes a member of the NAD-dependent glycerol-3-phosphate dehydrogenase family. The encoded protein plays a critical role in carbohydrate and lipid metabolism by catalyzing the reversible conversion of dihydroxyacetone phosphate (DHAP) and reduced nicotine adenine dinucleotide (NADH) to glycerol-3-phosphate (G3P) and NAD+. The encoded cytosolic protein and mitochondrial glycerol-3-phosphate dehydrogenase also form a glycerol phosphate shuttle that facilitates the transfer of reducing equivalents from the cytosol to mitochondria. Mutations in this gene are a cause of transient infantile hypertriglyceridemia. Alternatively spliced transcript variants encoding multiple isoforms have been observed for this gene. [provided by RefSeq, Mar 2012] (NCBI Entrez Gene Database, 2819)
Link: https://ncbi.nlm.nih.gov/gene/2819
